CRCGN009_HEPG2_24H:A19
Homo sapiens, Harmonizome dataset Carcinogenome Chemical Perturbation Carcinogenicity Signatures

methyl parathion 40.0 um perturbation at 24 h in HEPG2 (Carcinogenome)

Set type: small molecule perturbation
Association: gene-small molecule perturbation associations by differential expression of gene following small molecule perturbation
Measurement: gene expression by L1000 assay

Increased expression (15):
P4HTM, JADE2, CDPF1, TIAM1, SMARCD2, SLC35A1, KLHL9, PPARG, RPP38, LOC122526780, PMM2, CEP57, DNM1, GPATCH8, FOXJ3

Decreased expression (22):
LDHD, DHRS7, ST6GALNAC2, CASP7, ZMIZ1, CCNB2, PPP2R3C, PKIG, TSEN2, TARBP1, TWF2, RNF167, SLC25A13, FBXL12, GNAS, RFC2, MAP4K4, ADI1, MAPK13, PLA2G15, HLA-DMA, ZW10
